5224221
Homo sapiens, DSigDB

Evidence: expression signature from Connectivity Map microarrays

Down in MCF7 cells (15):
- CCNE2 (cyclin E2)
- SKP2 (S-phase kinase associated protein 2)
- PEX11A (peroxisomal biogenesis factor 11 alpha)
- FEN1 (flap structure-specific endonuclease 1)
- SOX9 (SRY-box transcription factor 9)
- CBFA2T3 (CBFA2/RUNX1 partner transcriptional co-repressor 3)
- ADGRA3 (adhesion G protein-coupled receptor A3)
- DLC1 (DLC1 Rho GTPase activating protein)
- FGFR3 (fibroblast growth factor receptor 3)
- RET (ret proto-oncogene)
- FAM30A (family with sequence similarity 30 member A)
- ZC3HAV1 (zinc finger CCCH-type containing, antiviral 1)
- NR2F2 (nuclear receptor subfamily 2 group F member 2)
- EGR3 (early growth response 3)
- ELF3 (E74 like ETS transcription factor 3)

Up in MCF7 cells (96):
BMAL1, ID3, PSPH, NEAT1, OSGIN1, CEBPG, GTPBP2, AREG, ETV5, GDF15, CD55, MT1X, H3C12, H3C10, MIR612, MAP1B, AKR1C3, H3C2, MIR22HG, MIR22, DNAJB1, SLC1A4, H3C3, MAFG, PMAIP1,
BANP, HSPA6, RAB32, KLF4, SAMD4A, HSPA1A, TSC22D3, TES, H3C7, FUT1, MT1HL1, SOCS2, KLF6, ATF3, ARHGEF2, ANXA1, GADD45A, HSPH1, HMOX1, VEGFA, H3C4, TRIM16, DUSP3, DDIT3, AKR1C2,
MT1F, PPM1E, MT2A, NUPR1, H3C6, SH3BGR, JUN, CHAC1, DNAJB4, ASNS, ATP2C2, PPP1R15A, ABHD4, CEBPB, HSPA1B, AMOTL2, NFIL3, LMO4, DDIT4, IL15RA, H3C1, H3C11, H3C8, AKR1C1, TRIB3,
SQSTM1, H2AC7, GCLC, TGIF1, GRB10, TNFRSF10B, MAP1LC3B, MT1H, GPR87, BCL2L11, PCK2, SLC7A11, CLGN, SLC30A1, FOSL1, ETS2, DUSP1, TUFT1, CBX4, INHBE, FYN
